# ciprofibrate-6218

Organism: Homo sapiens
Source: Harmonizome dataset CMAP Signatures of Differentially Expressed Genes for Small Molecules
Set type: small molecule perturbation
Association: gene-small molecule associations by differential expression of gene following small molecule perturbation
Measurement: gene expression by microarray

Increased expression (99):
ADGRE5, AHDC1, AKR1C1, APBB2, APBB3, ARFGEF2, ARL15, ASB1, ATN1, CCL27, CD44, CD52, CD82, CDK5R1, CNNM1, CPT2, DCAF1, DCN, DENND4A, DIAPH2, DRC8, DRD1, EHMT2, EML2, ERAP1,
FBXL18, FLJ11292, FOXO1, G3BP1, GRK2, GRM8, GTPBP4, H2AC14, HNF1B, IFT70A, IGSF1, ING4, IRF6, ITGA10, KRT17, LMNA, LRRC41, LY6G6C, MFAP3L, MICAL1, MLLT10, MMP16, MTA1, MUC1, NEDD9,
NPFFR1, NR2C1, NR4A2, OGFR, OSMR, PDE6C, PIM2, PLPP3, PLSCR1, PRPH, PTGER3, RALGPS1, RASGRF1, RNF39, RPGR, RPS3A, SBF1, SMARCA2, SND1-IT1, SPIDR, SPINK2, SPTAN1, SPTLC3, SSX1, SUGP1,
SYNGR1, TBC1D1, TGM2, TIMM8A, TLE2, TM2D1, TMPO, TOR1AIP1, TRAK1, TRIM14, TRO, TRPV6, TTC33, TUBA3C, UBE3A, VIPR1, VN1R1, VPS54, WWP2, ZDHHC17, ZFPL1, ZFYVE9, ZNF747, ZNF79

Decreased expression (96):
LRFN4, CEBPA, CILK1, HGSNAT, KRABD4, RHPN1-AS1, TRAF5, ZNF276, NDE1, UBXN6, KRT8P12, KCNMB3, TRIM66, FBXO22, STARD13, FAAP24, BRINP3, B4GALNT1, SLC27A6, KLHL36, SNUPN, SEMA4D, ADRA2C, EGLN3, ACTR8,
GFOD1, MXD3, MVD, INPPL1, SKA1, ZKSCAN4, SGTA, CHST7, PARP16, GHR, CAPN15, CAMTA2, TRPC4AP, BEX4, ABCA11P, PARD6A, DNASE1L1, ONECUT2, NLK, MMP9, AXIN1, STX5, ENTPD5, SUSD6, ZNF211,
SLC68A1, DLEU2, STXBP1, H2BC4, KCTD20, MAFG, PRR7, ARHGEF3, DCAF8, ARHGEF5, AKAP12, COQ8A, TRAIP, HOOK1, GNL1, NKAIN1, TWF2, FAM86C1P, MRPL44, GLI3, PLD3, ADAM15, E2F1, TRIM25, PHLDA3,
PCSK7, MGAT1, VAV1, KIAA0894, MBTPS2, SPATA7, METTL2B, WDCP, FOXRED2, USP18, SUPT3H, COCH, DNAJB2, SKIC2, NBEAL2, CISH, LRRC20, SOX12, PRR3, LOC730101, ZNF8
